Organism: Homo sapiens
Source: Enrichr library Drug Perturbations from GEO 2014 (part 2 of 3)
Set type: genes differentially expressed after treatment with a drug or compound
Resource: http://www.ncbi.nlm.nih.gov/geo/

Up-regulated or higher, continued:
ARHGAP1 AACS JUP TRH KLHL42 EDC3 COL4A5 ZFYVE19 OLFR263 D1BWG0212E YPEL5 COL27A1 ARRDC3 GTF2F2 TLE4 HRAS DRD4 VMN1R200 AW554918 FABP4 MAP1A CCL18 SIRAL1 SLC22A3 RTEL1
ZIC3 PIGN ACOT3 4930451C15RIK RNF207 RGD1559896_PREDICTED IL11RA GNA15 AP2B1 RPL7L1 LP_3250 ABCB7 MOV10L1 HJURP RIOK3 MMGT1 GOLGA2 MAL OS03G0188600 PABPC1 TMEM232 DLEU2 POU5F1P3 EIF2B5 USP54
OS02G0658900 OS02G0821200 LOC100132014 TFAP2D RHOX4E MFAP3 AP4M1 6430709C05RIK CHGB SOD2 FLJ45055 DHX32 D19ERTD386E OS04G0584900 MMP3 SULT4A1 D130060J02RIK ALG2 COPB1 OLFR869 TFB1M ANKRD11 FCAMR CRY1 AI481227
C030039L03RIK TTI1 1110012D08RIK PEA15 MTERF4 PDIA3 TIGD7 STARD3 PRSS3 H2AX POLB RAB7A NAIP2 NECAP1 ATXN7 RRS1 OS03G0187500 RABEP2 RASL12 ZFP281 C77623 KLHL22 BCKDHA MET12 POLQ
GSTP1 SLL0062 ZC3H7B NIPAL2 ACKR4 ADAM33 TRMT61A TSPAN15 OLFR1410 MBP PIGM DEAF1 VILL NR0B1 GCSH NR5A2 CXADR ATOH8 OLFR406 OS02G0230000 LOC100912266 CCDC7 LRRIQ1 ATP7A DXO
HSA251708 TRPM2 CDC20 ZFP658 M6PR PLCH2 PMG9 1700022F17RIK LOC401320 PARVA UBE2L3 NR3C1 KCND1 YIJE GM11767 TSR3 NBR1 LSM4 VMN1R183 OLA1 TRAP1 BC002199 OS11G0669100 RORA PLA1A
3010003L21RIK GTPBP4 STRADA LYSMD1 CRISPLD2 3110001D03RIK EIF4A3 A730093L10RIK DPP10 IL21R LIMA1 LOC643790 TBX1 HDHD3 RPL36AL KIDINS220 4933437F05RIK R3HDM2 HM13 MFAP1 SLITRK5 VIPR1 SNW1 ALX1 CCND2
LNPEP GALNT9 LIPA ASPA TNPO3 FGFR2 GRPEL1 ZCCHC9 ZNF683 2310002L09RIK 2610312K03RIK CCNA1 DPY19L3 ZFP329 SLC25A1 URB2 PFN2 4931403M11RIK H1-2 RFESD MYH2 CRMP1 OLFR1308 WASF2 PDE8B
C79407 RARB FRMPD1 NSMCE3 CG31337 MUSTN1 TTC7A ATXN10 ASIC3 PSMB10 PRP4K DPM3 KRTAP3-1 SGO2 ALAS2 C130060C02RIK TARDBP DCAF17 FABB VAV2 AU040096 AUTS2 PGAP4 KLF7 A930038B10RIK
SNUPN TFAQ CFMVP3 ATP1A4 CREM GPATCH8 GM9777 ARID2 ITGA7 TNFAIP2 SLC13A3 ST3GAL3 WDR26 ADCY6 C8orf76 COL22A1 DDX17 ATP8B2 STN1 PRKAR1B MEG8 CAH LXN TMEM45B ZNF624
NDUFS7 ASCC3 IGHG2A NCKAP1 PRDM11 SNTB2 A730035I17RIK MAP1LC3C CYP6A20 OTTMUSG00000010433 BCAT1 FASTK CCNB2 RPLP0 LOC382044 PDLIM1 CA5B B230104C08RIK DDHD1 RAB6A OPPF SGF29 HAUS5 OS04G0150300 OS05G0256100
OS04G0528200 ACO1 SRL PSMG3 ATXN3 SMC3 BDNF 5730453I16RIK EMP2 OLFR366 RFX5 1700018P08RIK DPP8 FHIP2A TMEM140 TMEM18 CIC COG2 BRMS1 TOMM5 BNC2 PLA2G12B OS06G0603000 AK2 BSDC1
ABL2 CYP51A1 EIF2B4 ALOX15B ANK3 TRPM1 MATN4 DNMT1 SNRNP40 TBC1D2B 9330158H04RIK ACOX3 ISG15 CPSF7 RNPC3 NET1 SCARF2 ZFP275 FAM110B CNGA2 TMED8 KCNV2 ALOX15 FUT8 ZFP386
WEE1 ATG16L1 MEP1B PUF60 THOC6 BLZF1 2900026A02RIK ZFP981 RGD1563547 DYRK1B OS01G0209400 TRHR2 ADAM9 AGTRAP ADAMTS15 PPIL2 ATF7IP NEU4 CYB561D2 CASP9 IFI27L1 IGH-VJ558 INTS7 SULF1 IST1
CNTNAP4 CNOT2 MREC HOXB4 BDH1 OS09G0436400 XPOT PEX13 FRA10AC1 FEZF2 HOOK1 ACTG1 LRRC59 SPAG1 SPEF2 4930445K14RIK ACOT7 TRAK1 LCP2 TFPT CELF1 MVD NMNAT2 H1-3 OBSCN
PLEKHG6 PRRC2B PLA2R1 KCNG2 ADHFE1 LINC02907 SH3RF2 C80913 6230400D17RIK MORC4 ZNF24 HPS5 TGFB1I1 BICD1 HOXD13 MTHFR LIPE TPP2 OS03G0221700 GTF2H4 LINC01963 GCA ZD77D08 SUB1 NUDT19
1110014K08RIK FARSB PDCD4 ZDBF2 RPL34 CD300LD-AS1 PRELID1 GNG5 RECQL5 HDAC9 NCALD RAC1 RANBP2 LOC442229 CHRNB3 PGAP2 GDI1 SPMIP7 PSG22 CENPB DAP3 2900079G21RIK CCT2 GNA13 D330041H03RIK
TMPRSS11F FRYL CLTB KDM2A SIPA1L3 SNRPC SNHG11 ERCC1 ZFP236 HSF2BP CAPN2 LTB4R FARSA AQP1 TRIP13 VCAN DGKB ATP6V0A4 LGALS3 ENDOU IL6R SCN2B SLFN4 ADAMTS1 SHROOM3
NOC3L CG4050 BARX1 HIGD1A UPF1 DESI2 MSN4 ADD2 PRR11 CP C4orf36 EMC10 DNAJC8 YEHZ NOS2 TMEM9B TTC3 TNFSF10 TYRO3 MGRN1 MOK MAFF PAPOLB TGM5 RB1
AN5103.2 FAM43A MCM4 SYCP2 NICN1 ARNT2 CBLB VMN1R75 WIPI2 MSR1 VMN1R29 GALNT11 CYP19A1 STY2901 FBL 3110067C02RIK GLI3 CG3328 CG9306 NNAT SLC10A3 MYH7 PEBP1 LILRB5 ANOS1
MATK IFI27L2B MCL1 XRCC4 MRDA MCFD2 CSHL1 AQP3 FAM13B VCPKMT FADS1 B3GALT1 D5ERTD579E RB1CC1 SULF2 FCER1A MFAP5 TSPAN3 RSBN1 CRHR1 PRKCH ZCCHC10 SBNO2 NMU OS08G0476300
OS11G0603000 CMPK2 SAW1 POLR2B CSDE1 MOCS2 PPM1G SRY PCDHB18P POLR2K PDCD5 PHF7 MAB21L4 PANK1 DEFB126 MYL9 SLC22A17 OS06G0634300 SLC25A23 FOXP2 PTPN4 PURQ FN1 GRK3 MED13
C78900 PARN BCAS2 SCUBE3 UBOX5 D10JHU81E TIE1 LOC100131096 OARD1 EEIG2 2010109A12RIK OLFR656 NFATC2 PWWP2A RAB9B OLR1545 D18ERTD653E CHRM4 ISOC2B HEMN BCCIP CASP5 DAB1 CG7881 AGRP
BCLAF3 TP53BP2 FKPA ARIH2 PPIG 1700011C11RIK PVR SATB1 MFSD11 MFSD6 4930503L19RIK CHODL PYHIN1 IMMT ATP6V1F ANKRD26 ARL6IP6 OS09G0416600 BBX TTC23 RBCK1 TRIM2 TPD52L2 PDCL3 ALKBH3
DDX11 ITFG2 MAP3K14 THAP3 GRIN3A FKBP1A PSME3 TMEM158 STAT4 SERPINA1A SYMPK CAPN15 LP_1766 STX3 PPP2R3A ARK VAV1 RGD1310066 KCNJ13 SLC25A19 4933438K21RIK GUSBP4 OS04G0233400 SF3B2 CCDC80
SLITRK6 SNX7 GRB10 RMC1 PGK1 SCN3A 2600014E21RIK LOC100912202 CG10953 ACKR1 CASP7 VAT1 SPDYA DPH3 FARP1 RUNX3 NTM KCNIP3 ACTR10 NLGN3 BMPR1B 4930432H08RIK FMN2 LMNB2 POU5F2
EIF3K CDKN2D HCG_1815491 GM5123 PMAIP1 MARVELD2 BECN1 IRS2 PSMD10 POU3F4 SPAG9 RIN2 CD59B INPP4A OR4X2 DRG1 NOL3 MRPL28 NASP SCTR ZBTB7A OS09G0535500 TERF1 USP46 HOXC8
UTF1 CNTLN CMOMVGP2 KLHL36 C1GALT1C1 DDAH1 RRAS2 ITGB1BP2 SORD TSPAN5 LARS1 LOC339209 HCG_1806964 1110001D15RIK IHH SLC35A5 ZNF8 LSM3 PRND OS03G0320900 GTF3C2 MARCHF8 LOC285550 CCDC8 ZBTB16
ABCC1 MB AURKB AU021063 HS6ST3 RPS24 LTBP2 PIAS2 RAG1 CCT5 MYO1E MPZL2 1110007A13RIK C7 TMEM236 AKR7A2P1 TESK1 1700008A04RIK WSCD1 SOCS5 LP_3281 SPOCK1 HSPA1A C11orf58 UFSP2
CGRRF1 OLFR733 UGT2A3 BC065788 RLUA RHOH PFKP CELSR3 NFIC GRB14 SYT12 TRIM25 APOBR PTGFRN FBXW17 LOC685611 OS01G0970400 SLC35B2 OS10G0365300 USP38 RPF1 SIK2 PIN4 SOX18 MPP7
LOC100271840 TSNAX MICALL2 MCRIP2 SFPQ YIG1 LOC646778 SLC30A10 LOC152485 SNHG9 NSMF PEX12 PDE9A CYP2J5 GRINA MTHFD2 FBRSL1 OSGIN1 TMEM100 TDRD3 RGD1565616 RALY GPM6A DRD2 CDH23
AN3648.2 NLRP4C ASXL2 RNF139 B3GALT5 THG1L PTPN9 4930584F24RIK 1200003C05RIK CCDC40 B3GNT1 STY4902 NDUFS6 BPGM VEGFA STK35 RNF181 ZFP777 C030030A07RIK CCDC22 D1ERTD799E MT2A ATP5PF PPP1R2 CABLES2
ZFP142 UGT8A HLA-DQB1 TMEM51 KIF24 RPA1 PRSS52 SLC22A14 DNAJB6 RFFL OLR400 MRAP CDKN1C NIBAN1 LSM12 RPA2 DAG1 CLIC4 SEC24C CCNL1 GABRP TRIM69 PXK FMO4 SACK1B
NOX3 PURA CTDSPL OLFR890 HYFC A830080D01RIK RIIAD1 NEO1 MMP1 THAP11 NEDD4 OS01G0727900 HOXC9 VWA5A MYBL1 TRARG1 STY2046 CG14818 XCL1 SART3 TCFE3 FBXO9 PIAS1 ASH2L XAGE1B
TEX9 NRP1 MIB1 NEIL1 METTL23 UQCC1 PNMA8B TUBGCP2 YEGR NR6A1 NIPAL1 C230066K19RIK CR1L CARD10 CDC37 TRIM27 TSC22D1 LYZL4 ZNF432 ACNAT2 IQCB1 BC023814 A630057J21RIK EEF1A1 SLC35B3
PRR14 OS04G0666900 ZNF300 SNAP47 CHCHD10 TMEM183BP RIF1 ZNF791 FGF3 AIRN MCRS1 TTYH1 TCP1 ELP1 ZNF14 SBF2 1700007L15RIK PELI2 OS01G0328300 BC051628 ZNF799 IL5 MBD1 D6ERTD439E RANBP10
LOC100043307 OS06G0639600 DIO3 SEC11C AU044856 VLDLR NKX6-2 SPCS3 FMR1 D130009B15RIK PSMD11 RAD9B SHANK2 KIR2DL3 4922501L14RIK ADAM32 AFTPH MGC12916 TBP ESRRG NF1 ADAM28 APCS LRRC27 NPC2
PHR1 CBX6 GOLGA5 KLHL7 FSCN3 4930445N08RIK PRDX3 KCNK13 ARHGAP21 AP1M2 TLCD3B ROS1 PACS1 TAFA2 KRCC1 SRP54A LINC00556 5830415B17RIK OS10G0523000 BMP1 BC046404 MED19 STARD5 MANBA PRKAA2
LOC338963 LPIN1 ZFP317 OLR704 UBAP1 GOLGA6A ASTN1 CEP85 RRH GPR107 ZNF681 CRYGD ADNP USH2A NUP50 ABHD5 ITGA2 APTX 6430503K07RIK 4930596D02RIK CBFB CHD2 OS09G0237600 DYNC1H1 SLC2A5
ZFP839 RANGRF ERI2 PDIK1L ST8SIA3 SH3BP5-AS1 EIF1 NFATC2IP RP4-756G23.1 TTLL13 CTNS C1orf54 TAMALIN IL2RG PAWR 9530039L23RIK PLEKHA2 KDELR2 FHOD3 SPAG6 SBF1 DNAJC12 METTL18 EMC2 MXD1
RAD21 SF3A1 CLDN12 DIS3L ARHGEF3-AS1 MCUR1 GSDMA2 UBE2L6 RAB5A AGTR1 GEMIN4 CG7770 OS01G0734100 MAP2K2 DFFB TNS3 VPS45 AFDN ZFP354C LP_2871 RNGTT TRIP12 STY4845 WBP2NL SH2B1
TRIM14 ARHGEF10 SCMH1 HYI CG32705 KCTD8 MEIS1 ZDHHC15 ST6GALNAC3 DPF1 UBA5 KRT33B AGO4 GPR88 RBBP8NL NEFL NAV3 A530057A03RIK TMC6 CDK17 SIRT4 KRT15 SPINT2 MTFP1 RBM28
PTTG2 NUP85 OR11A1 1700125G22RIK APMAP HSPA12A GRN CENPQ PCOLCE2 RPS3 VAX2 RMDN1 LP_0994 B530045E10RIK AROD ALKBH8 LP_2231B SCN3B CDC42BPB CNOT4 UGGT1 SGCE FAM171A1 OS11G0672700 MACF1
PTH2R ATP1B2 OLFR508 SFRP5 PCGF1 EPCIP-AS1 PRL8A6 TOR2A 1700001L19RIK LOC137886 PCSK9 CDS2 NPR3 ANGEL1 PZSVS2GP1 GMPPA MAFG LOC152573 DMXL1 IL1R2 GGCX PNLIPRP1 ZNF71 NCOA2 FRMD4A
CDKN2B 0610031G08RIK NR1D1 GCNT2 RPL26 ATET DDC ECH1 JUNB PCGF6 ITIH5 EHD2 LOC269134 ABCC13 LP_2423 ALPHA-MAN-I ACSBG2 CKS2 4932415G12RIK PRKD3 STON1-GTF2A1L MYL2 ASPS LMF1 HCRT
MRPS15 METTL25B CATSPERT MPV17 MRFVGP2 PTPRD RUFY3 PDS5B FABI TPT1 CG9307 DACH1 LP_3516 EDNRA FRK YJU2 SLC38A3 4933416O17RIK IQSEC3 NOXO1 BAZ2A ZNF76 NUDT16L1 RND3 TSPAN18
CD84 HPS3 AA517446 CTSD RGD1563666 SERPINA3N SUN3 R3HDM1 MOG 5830432E09RIK QRSL1 UBE2I LGALS14 AZI2 TBC1D17 ADI1 PEX16 SERINC3 MARCHF9 AAMDC SCGB2B20 LOC289809 BMPR1A SOCS1 OTOF
BOK INTA WASF3 STY3208 GPR31C ODC1 TRMO ERVW-1 ZNRD2 PPTC7 1600014C10RIK FGFRL1 BAZ1A PTEN ZBTB8A LP_2333 TRIM15 CNGA3 CNST PLAAT1 ZYX YIPF4 GALU CD177 TANGO6
EMB SPAN SPIN1 ZMYM1 SRCIN1 PHF20 PSMD14 TMEM121 NBL1 JAG2 SLC27A4 TNFRSF12A RAB11FIP1 LAP3 SEMA3A YTFQ RGD1308143 CYB5R3 PCYT1B D230044P21RIK FLAD1 PRSS2 TRIM33 4930551I15RIK CLIC6
EXOC5 ATP1A3 CLECL1 HFE LUC7L3 LGALS6 PTCD3 TAF5L YKGK 2810408M09RIK NAGPA BUB1 LRRC41 CYP26A1 NDUFAF1 CPOX RASSF3 CARTPT TRAF2 TRPV6 ELL STAU1 CDK6 APOA4 SLC25A25
THBS1 OS02G0690500 GLB1 NECTIN2 ZNRF2 FAM149B MRPL40 MAML2 TSPOAP1 MRPL39 BRSK2 BANP BOP1 KDM4A GABRA6 P2RY1 PELI1 RPL30 TBL1XR1 CTIF ACP1 RPE 1110014L15RIK WFDC8 SERP1
GDF5 ANGPTL7 XIRP2 PFKL RGS20 SLC36A3 OLFR1014 DLL4 CDAN1 1700025H01RIK OS02G0822100 FOXN2 POC1A ITSN1 ZFP606 LGALS1 HS3ST3A1 SAMHD1 ZC3H15 PAX8 LAMA4 MFNG TMT1A ZBTB4 CYP4D20
MAFA PIWIL3 LIMS1 ACE2 DET1 RAC2 MTMR4 IGSF9 FEM1C RPL7 NDFIP1 GLRB FOXF2 TFAP2C SLC16A13 DSE TLCD3A CLN8 ZMYM4 CCDC198 AN3935.2 BTRC LEFTY2 SMAD3 FRMD3
SLC2A13 NKX2-5 MAP3K7 PTPN15 FBXO46 CUL1 NAA35 MAPKAP1 CNTN1 RBM18 CAMSAP1 CCDC150 GFOD2 POGZ GC CHRNA4 CDC40_PREDICTED GEM PTPA TTC36 LYRM1 LRP4 KCNT2 C330007P06RIK CCDC124
AAK1 VTCN1 MUP4 TTC39B STAT5A CRNKL1 PCMT1 KDM6B RFK DMD WIPF3 PIERCE2 ATP8B3 DDX5 SMYD1 MTNAP1 PTGIS CG6891 AANAT PNISR IL17RC SEMA4A LOC541469 DHX58 AZGP1
DNAAF2 FASTKD5 PTPN7 HHEX OS02G0776800 KCND3 VASP H19 A130013F12RIK RPS5 DXS BAMBI EIF4A2 LATS1 TPM1 GRK6 GM17473 TMEM47 GUK1 FTH1 SYK EEF1B2 WDR93 ADGRL3 TRPT1
ERC2-IT1 USP32P1 PIPOX YLR363W-A LAMB1 BC040758 CTSR TRAT1 TUBB OLFR417 ZSWIM8 GM5039 SLC6A19 SAP30BP ERP27 ZNF280D PDGFRB FBXO38 1810020D17RIK NPR2 MYB GPC6 MRPL18 APOE 2810416G20RIK
LP_3598 SLA DDX28 VPS50 UCKL1 MTCL2 CMTM3 ITPR2 CKS1B GPRC5C POLE3 CBLL1 NMUR2 ZNF44 HAX1 TAF7 CLEC10A RAD23B AMMECR1L UBXN4 RUVBL1 OLFR164 KRT7 6530401N04RIK OS08G0382400
MACO1 OR6B1 NLE1 DSCC1 BAG4 CSTF3 HNRNPA0 SNRNP200 ZMYND12 RAD51B C1orf105 ADD3 ATP5MJ CTLA2A 7630403G23RIK TIAM1 CACNA1H OS06G0554800 WDR70 ACAD11 OS05G0468500 GJA3 CSNK1G3 ZC2HC1A PEAR1
SOX3 RAB11A OLFR1090 FCL ACTR3 MGLL TBL1X LCE1I MICALL1 CFB GTF2H1 TNFSF14 MS4A8A ONECUT1 ABCC10 CG9917 ARL6IP4 2310008H09RIK SERPINI2 KLHL6 4930579G24RIK ARHGAP11A PRSS51 4833408C14RIK CRB2
ENPP1 G3BP1 C17orf100 ZNF137P GLE1 4921511H03RIK CARD8 MYCN FLT4 XKRX S100A3 EPB4.1 CFC1 PTK2 ARHGAP26 SETMAR HRH1 GPSM2 RFX2 CCDC70 DOK7 CDT1 CELF2 IFI44 ZFAND5
DCTN4 SP2 GP93 EPHB3 VPS29 PMM1 ADAM19 KRTAP5-2 AKAP9 TM4SF5 MTA1-LIKE EFNB3 DTWD1 RASD2 VCAM1 GATAD1 MKNK2 AGO3 STATH UNC119 TBCD MAGIX SERINC1 CG2577 MIER1
CRYAA STY0458 CPT2 GM20023 SFXN4 C2CD4B GNPAT SLC68A1 INTS13 RPL15 NELFA TNRC18 SLC4A9 HECA SLU7 CYDC BRK1 C78763 RPP14 EMX1 PSMC2 LZTS3 KNTC1 CELP DPT
IFNK HAP1 UACA DOCK5 NAT10 GPR183 SIX3 ZMAT5 AP5M1 LOC500013 MUS81 RPS19 ARHGAP10 MEF2D NR2C2AP DIO1 GM17739 ATOSB SLC7A15 0610009O20RIK HEY2 HGS LOC401002 CPB2 STRA8
TENM4 CDKN1A GPX2 ATXN2 UBR4 CACNB3 TTLL3 OXCT2B EPC1 STX6 BRI3BP PIGT GALNT8 CSTL1 WDR88 NEK2 DHRS9 USP25 4930425P05RIK LEMD3 H4C1 UNC45B SMTN ORC3 CG15916
CXXC5 CALML5 GPIHBP1 2010309E21RIK GALP SRSF5 HIP1R 1500009L16RIK RPRD1A NFKBIL1 DBP MAPK6 GLPQ4 TH E330009P21RIK IER2 APLN MMP24 PRSS23 SIGLEC5 AFAP1 MAPRE3 A630081D01RIK C80060 NR2C2
MTA2 OVCA2 GM1499 PEX26 NARS2 GM19648 LOC100043293 LSAMP CG12404 GCNT1 FAM135A TPGS2 RECK H1-10 RRAGD ADAMTS9 MRPS31 B430316J06RIK CTHRC1 SCG5 SPATA2 SUMO2 OSTM1 RPL11B AN9339.2
SSR2 ZFP157 OS01G0122000 ABL1 SPSB1 BRVSRNA1GP1 POMGNT1 LCK ARRDC5 SGMS1 TMSB4X STAC3 SERPINC1 ADGRG6 CEBPG PLA2G7 SLC27A6 FTL SRSF1 PARD6B 2610018G03RIK BCL7A SUSD3 EMP1 RFX3
OLFR574 TEX19 ZDHHC17 CCDC57 FOXN4 DDX19B SDR39U1 CHMP6 IQSEC1 CCDC9B E130308A19RIK MTUS1 NCAM1 UBE2D2 PRKCA MUC16 CCNDBP1 CNIH_PREDICTED ARHGDIG TTC21A RSF1 XPA NDUFA12 RIOK1 KAT8
CDK13 RCC1L NOS1 4833420G17RIK PAPPA MN1 OS03G0146500 2610034B18RIK DDX3Y EMC9 ASAP1 NUP155 PSAPL1 EPB4.1L4B TESK2 TNKS2 GULP1 OS01G0196600 GM19687 MAPK14 SLR0449 ACTL6B NKX2-1 4930512B01RIK RGD1310852
OS04G0103900 FANCM SFT2D1 CG14253 PLEKHG4B LIG4 DUSP7 TFE3 CTNNA1 MPPED2 GM9789 AROH RRP1 SCN9A PARVG 4931422A03RIK SOX14 TRIM13 PLA2G2E TMBIM1 AVPR2 PHOSPHO2 KTN1 1700003H04RIK DNAJB4
SLC25A11 CCAR1 SIRT1 TOLA SNED1 EEIG1 GORASP2 LCOR GPC3 KIF14 MXRA5 LRR1 MRPL20 DHCR7 KAL-1 CRBN RPAP1 DEPDC7 TOLL-7 MAMDC4 OS04G0615000 FPGT SSR4 MCAT AU018778
CAPZA2 CBLN1 TAFA5 C79015 3830403N18RIK RGD1562658 LOC687346 FAM174A 1100001H23RIK PPP2R5D RGS16 TEAD4 PRAP1 CDC25A GUCY1A1 WDR33 CALM4 HEPHL1 CREBZF PKD2 MBD3 5830490A04RIK VARS2 ANPEP LOC730427
C19orf25 EIF2AK4 RXFP2 HMGN5 APLP2 NISCH FGF13 TMBIM6 AA409025 MXD4 B4GALT3 BCL6 CENATAC BC025816 TUBB2B SVS5 RANBP9 PCDH10 PAFAH1B3 GSPT1 SDCBP ATP6V0D2 HSD17B2 BEAT-VB PBRM1
OR7A5 ATF2 D9ERTD815E ABCB1B UGA3 GPSM1 RFBA PRMT8 TSR2 LMO2 TTC14 UGT1A6 P3H4 EEF2K MAPK8IP3 NCAPD2 KRTAP19-5 EPHX2 MAF PTGES3 FTMT MCPH1 VPS13D 2010011I20RIK GFRA1
TRIM11 KIF27 PVT1 PCDH11X GNAO1 SELENOT LYPD5 CG32613 MRPL50 EPB4.1L1 LOC401397 LAMC2 L3MBTL2 SIRPA XDH RNF168 IGFBP1 NAA20 ATP13A1 ANKRD39 ROCK2 RARS1 TECR HSBP1L1 VAPA
TRPM4 USP24 PHIP OR4C46 CD99L2 VAMP4 MYCBP MAGEB3 IL13RA2 AIDB RINT1 WBP1L ST13 ZFP800 MAP3K13 RTN4RL1 CBR3 NOL4L CD1D2 LOC645895 5830420C07RIK STY2689 RPL4 GOLM2 TRADD
SATB2 PCNP RFT1 MAPK8 USP37 SPOCD1 PKLR USP6NL GRAMD2B 1200007C13RIK KCNN4 CG12817 TEK TRKH 9330210C06 RPL18A AOC3 MKRN3 LP_0557 PPP2CB PPP1R11 D16ERTD472E MOGS ZFP472 PCED1A
MRPL48 TFAP2A TTLL6 ALPL BMAL1 SYT2 4833439L19RIK GATA6 ALG9 2810474C18RIK ENAH TMOD2 GSTK1 2010309G21RIK VP3 KIFBP SPRING1 2010015P12RIK LUC7L S100A8 HYDH OLFR230-PS1 NGDN 6330418K02RIK LP_2469
CCDC66 SLC16A7 ATP6V1C1 MTG2 RASSF9 LRP12 PAK1IP1 CCDC86 PACRG IL10RB PVRIG AKR1C13 FAM93B SPATS2 DSCAM VEGFD RP9 MAP3K12 COAD LOC283508 FAIM2 CTSB ANXA4 GPR61 FZD9
INTS1 2610311E24RIK PPP1R7 TTYH2 CDK2 A230055J12RIK OS04G0266400 OS07G0658700 GAD2 ANKRD9 BBS2 KRTCAP2 SMARCD1 VPS39 ATRAID RAPGEF4 SFXN3 NECTIN1 SCN1A ZNRF3 LHCGR DMTF1 ACAD9 BMP7 CARS2
LILRA1 NAGLU ADCY8 FAM41C 1700047I17RIK2 NSMCE2 PPFIBP1 AGPS RND1 NCAN TUBA8 SERF2 RCOR1 CYP3A7-CYP3A51P HTR7P1 OS11G0105750 DHCR24 4930434J06RIK PLEKHG3 HERC1 SLYA CYBB TTN CSAD POL3
4933403G14RIK TSPAN14 ELAVL4 KIR2DS4 ARV1 SPI1 GUCY2GP INTS6-AS1 NRSN1 PABPN1 SNHG32 TNFRSF11A MASP1 RTL6 HAND2-AS1 GM4681 OLFR368 CTSS TOGARAM1 OS09G0372100 OSBPL9 CDC42 H2BL1P GSTA3 CENPN
HYCC1 STX1A KCNK6 1110032A04RIK DYM OLFR630 YAII ARHGAP45 CFLAR REPA UPP TMEM245 RPS27L FADS3 C78878 TM2D2 LINC00165 LRRC4B SUOX PPARA ST6GALNAC4 ZBTB7B CD276 BMYC TSSK4
XRCC1 GORAB GK MT1 ALDH3B1 CD40 ABT1 C17orf67 MEG3 SLXL1 LOC439938 PDE7A MAPKAPK2 METTL9 C78226 OLR734 PSMC3 CFHR4 ASS1 ZCCHC13 CCND3 SEL1L3 PDZK1 LRRTM4 RASGRF1
POMT2 C330001K17RIK 5830482F20RIK CCPA UBC7 AASDHPPT KCNE3 RNF11 ZFP62 ZFP955A SLC20A1 LOC550643 ERCC3 CFAP52 UBE2G2 POU4F2 POLE TUBE1 GNB2 PSMB8 MICAL1 MLF1 FUT8-AS1 KITLG KLHL41
SLC28A3 ADAMTSL5 1700020O03RIK NOX6 KCNS2 ERO1B 5830448L01RIK ZFP592 1700023E05RIK NPVF LOC683603 UBE4B HOXC13 MRRF ALDH18A1 DNAJC30 BET4 DIO3OS FBH1 PCDH9 BC055111 9430002A10RIK TGFBI LOC100364919 FBXO34
ERCC2 ADA GP1BB PLCZ1 SIPA1 LOC150223 FGF14 CAPN7 4930473D10RIK D11ERTD717E PHF14 RYR2 CCNJL PPP3CC EIF1AX AIG1 MRPS14 COL4A6 CHST11 LTV1 OS11G0635000 USP15 CCNF RAB21 TGFB1
VPREB3 SIRT5 FLT3 PTPDC1 PNKD GPRASP3 PGGT1B IGH ENO4 SERPINF2 CTDSPL2 PFDN5 RASD1 RNF157 RWDD4 KCNA2 OS10G0394000 CACNA1B OAS1D SHISA3 TRIM62 KRT95D PCDHB20 TIMM23 IFT57
AN6182.2 PSMA7 KANK1 EIF5 LOC500251 IRAK1BP1 LP_3448 NUS1 FERMT1 BM-40-SPARC B430209F14RIK 0610009O03RIK RABIF SPRR1A EWSR1 SNAPC2 MBD6 SSR3 H3C7 SREK1 CCN1 PEF1 ACACA MELK OXCT1
LP_1336 IQCF1 ENSMUSG00000052691 TBL2 ABCA15 POP4 FLOT2 TRAF3 ARHGEF6 PRL7A1 NTSR1 IKBKB RBM19 PCDHB11 NFYC SERPIND1 E030041M21RIK UBE2D2A CNN2 MLXIP SYTL2 ZNF467 MPC2 FOSB 2010305C02RIK
MIR155HG TNNT2 IKBKE GM4573 SKINT10 COX6B2 GAL3ST2 ALK GDAP1L1 CAMTA1 ZFP446 KAT6B MICOS10 2810008M24RIK DCLK1 PMPCB RNF185 WDR83OS ADRB3 D630045J12RIK PXMP4 DVL2 ZBTB18 C1QTNF6 WNT3A
FNTB OS11G0227300 BC030307 TMEM54 6720462K09RIK FOXJ3 MED24 TOB2 MTX2 5730410E19RIK TMEM130 MAGEA4 C1D ZFP358 AFG3L2 D19ERTD737E ZNF506 LYN TRBV5-4 OS06G0319600 GPR3 RIMS2 VPS18 PAF1 IGF1
IDH3B GM19831 PIGP MICU3 GIPC2 2210404O07RIK 4930517L18RIK SFXN2 DHFR PLAAT5 HIF3A HLX CD70 MRPS11 TNFRSF22 TTC28 TPK3 GIN1 POLR1HASP MROH8 GPR162 B3GNT8 OS02G0224400 WDR43 CNMD
EVI5 RPL39 SLC11A2 5830411K02RIK TESA WDR53 ADCY3 CNBP PREPL GPR55 IRF3 BRAF TSPY4 CG31163 RNF217 OGFOD1 PLSCR2 SRP14 ZNF318 MGST3 HBA-A2 THOC1 DEFCR5 8430415E04RIK PNPLA8
1700066M21RIK LRRN2 YWHAZ YLPM1 NUP205 OS08G0542600 NPEPL1 ASIC5 PSG6 FLJ11996 MBTPS2 CG5867 HSF1 CCL4L2 SIRT2 SLPI XLR5C PSMB6 OS03G0410300 TNPO1 WDR5 ARHGEF1 USP9X ARAB CISD1
LOC389033 PTPN12 AN8929.2 LOC644656 EZR GCNT3 RIPK4 RIGI SOX7 CSNK1G1 YME1L1 SACK1D FAM117B AW011956 OS01G0531000 AI593442 1700025E21RIK LOC256273 AGR2 KCNJ3 CUX2 4930546H06RIK LOC732037 PRRG1 PRR5
PIDD1 PPT1 SOX6 ETFB SSR1 PIK3R5 MLLT3 ATP5PB MAP3K20 UROD PARP3 MC2R SLC38A5 PRKN OS01G0761300 PROK2 SUN1 CTNND2 9130004C02RIK UNC5A OS12G0529900 XKR4 RAB36 FA2H ANKRD10
FAX ACTN2 ING1 USP33 WT1 SLC25A46 CGNL1 CALY C11orf65 OS12G0162100 KLF5 SP5 MTMR2 CEP63 LOC642940 SERPINH1 TUFM SRSF9 CHST10 OS02G0258300 REXO4 OLFR381 RGS4 RRM2B ARGB

Gene set: dexamethasone homo sapiens gpl4133 gse42619 chdir
Study: GSE42619
